Organism: Homo sapiens
Source: BioGRID ORCS
Library: CRISPRn (Helliwell, 2018) (CRISPRn, knockout, Cas9)
Format: Pool, phenotype screen
Genes scored: 18703
Analysis: RSA
Study: Potting C (2018), PMID 29269392

Hits (53):
- SMCHD1 (structural maintenance of chromosomes flexible hinge domain containing 1): Second best guide score x RSA 49.9
- BRD1 (bromodomain containing 1): Second best guide score x RSA 35.5
- OTUD5 (OTU deubiquitinase 5): Second best guide score x RSA 32.1
- THAP12 (THAP domain containing 12): Second best guide score x RSA 29.7
- SUPT20H (SPT20 homolog, SAGA complex component): Second best guide score x RSA 24.7
- TTC14 (tetratricopeptide repeat domain 14): Second best guide score x RSA 24.4
- UBR5 (ubiquitin protein ligase E3 component n-recognin 5): Second best guide score x RSA 23.4
- TRIP12 (thyroid hormone receptor interactor 12): Second best guide score x RSA 21.4
- MED24 (mediator complex subunit 24): Second best guide score x RSA 20.3
- OXSM (3-oxoacyl-ACP synthase, mitochondrial): Second best guide score x RSA 20
- DPH1 (diphthamide biosynthesis 1): Second best guide score x RSA 18.3
- CEP43 (centrosomal protein 43): Second best guide score x RSA 16.8
- MED1 (mediator complex subunit 1): Second best guide score x RSA 16.7
- AMBRA1 (autophagy and beclin 1 regulator 1): Second best guide score x RSA 16.3
- DHX29 (DExH-box helicase 29): Second best guide score x RSA 15.9
- CTBP1 (C-terminal binding protein 1): Second best guide score x RSA 15.7
- PPP2R3C (protein phosphatase 2 regulatory subunit B''gamma): Second best guide score x RSA 15.1
- KAT7 (lysine acetyltransferase 7): Second best guide score x RSA 15.1
- CTBP2 (C-terminal binding protein 2): Second best guide score x RSA 15
- TADA2B (transcriptional adaptor 2B): Second best guide score x RSA 14.2
- MBTD1 (mbt domain containing 1): Second best guide score x RSA 14.2
- HMGN2 (high mobility group nucleosomal binding domain 2): Second best guide score x RSA 14.1
- DPH6 (diphthamine biosynthesis 6): Second best guide score x RSA 14
- MED13 (mediator complex subunit 13): Second best guide score x RSA 13.8
- ZC3H18 (zinc finger CCCH-type containing 18): Second best guide score x RSA 13.8
- USP48 (ubiquitin specific peptidase 48): Second best guide score x RSA 13.5
- PACRG (parkin coregulated): Second best guide score x RSA 13.4
- ZFAT (zinc finger and AT-hook domain containing): Second best guide score x RSA 13.1
- TAF5L (TATA-box binding protein associated factor 5 like): Second best guide score x RSA 12.9
- CBLL1 (Cbl proto-oncogene like 1): Second best guide score x RSA 12.7
- UBE3D (ubiquitin protein ligase E3D): Second best guide score x RSA 12.3
- MEAF6 (MYST/Esa1 associated factor 6): Second best guide score x RSA 11.5
- FZR1 (fizzy and cell division cycle 20 related 1): Second best guide score x RSA 11.3
- CSNK2A1 (casein kinase 2 alpha 1): Second best guide score x RSA 10.8
- TP53 (tumor protein p53): Second best guide score x RSA 10.4
- UBAP2L (ubiquitin associated protein 2 like): Second best guide score x RSA 10.4
- SMG7 (SMG7 nonsense mediated mRNA decay factor): Second best guide score x RSA 10
- CCDC71L (coiled-coil domain containing 71 like): Second best guide score x RSA 9.78
- ATXN7L3 (ataxin 7 like 3): Second best guide score x RSA 8.72
- EIF4G2 (eukaryotic translation initiation factor 4 gamma 2): Second best guide score x RSA 8.59
- DRG2 (developmentally regulated GTP binding protein 2): Second best guide score x RSA 8.58
- YWHAE (tyrosine 3-monooxygenase/tryptophan 5-monooxygenase activation protein epsilon): Second best guide score x RSA 8.4
- NCBP1 (nuclear cap binding protein subunit 1): Second best guide score x RSA 8.02
- RPS25 (ribosomal protein S25): Second best guide score x RSA 6.75
- NOB1 (NIN1 (RPN12) binding protein 1 homolog): Second best guide score x RSA 6.75
- CSNK2B (casein kinase 2 beta): Second best guide score x RSA 6.71
- CEP350 (centrosomal protein 350): Second best guide score x RSA 6.7
- SRRT (serrate, RNA effector molecule): Second best guide score x RSA 5.92
- WDR82 (WD repeat domain 82): Second best guide score x RSA 3.39
- DHX36 (DEAH-box helicase 36): Second best guide score x RSA 3.37
- NCBP2 (nuclear cap binding protein subunit 2): Second best guide score x RSA 1.32
- RNMT (RNA guanine-7 methyltransferase): Second best guide score x RSA 1.31
- HNRNPK (heterogeneous nuclear ribonucleoprotein K): Second best guide score x RSA 0.288

Screen: Negative regulators of parkin abundance in HEK-293
GFP-low populations are enriched for cells expressing sgRNAs that negatively regulate GFP-PARKIN
Cells: HEK-293 (Embryonic Kidney Cell Line)
Setup: Timecourse, 15 Days
Phenotype: protein/peptide accumulation
